Organism: Homo sapiens
Source: ChEA3 benchmark signatures
Content: genes that go up after a single transcription factor is knocked out, knocked down or overexpressed (GEO study)

Genes (132):
ITGA4, SULT1E1, SEC13, PLD5, RSPH1, CYP4X1, KRT6C, PRR16, ID1, TOGARAM1, DTX4, MMP7, LNCAROD, FANK1, PSCA, ZNF334, NR2F1, LVRN, ZFP3, PTPRR, GAREM1, LANCL3, PCYOX1L, SNAI2, ARRDC3,
FBXL16, LYRM7, BMP2, DPYSL2, MEIS2, OXNAD1, PRICKLE1, IRX3, SRPX, KCTD12, FLRT3, NPTX1, KIF26A, KRT6A, UGT1A4, PHACTR3, TCN1, UGT1A10, DACT2, SDHAF3, RAB36, PNMT, BEST2, DDIT4, CNRIP1,
GHR, DAW1, CHN1, MCC, SLC2A10, S100A2, CMTM8, CCND2, S100A14, CTSD, EPHX2, MRAP2, SMOC2, FABP5, ACTR3B, TRAM1L1, DSG3, CCNA1, GALNT18, NEO1, GABRE, AGR2, CNTNAP2, ATP2B1, TENM4,
CDKN1C, PTGR2, MRPS25, SLPI, TXNIP, SULF2, DCN, SH3GL2, TRNT1, KRT5, IFT22, SRI, EPB41L4A-AS1, FBXO15, H19, C10orf143, INTS6L, CLIC3, FAM13B, GNAI1, MRLN, ABLIM3, ERVMER34-1, PRKAG2-AS1, WNT5A,
IFT70A, SPA17, PTGER2, PADI2, KYAT3, EVA1C, GSTO2, LEAP2, FAM171A1, ADGRG2, BAG1, DPYSL3, PPIP5K2, EEF1A2, PEG10, LINC01003, NAP1L3, TRABD2A, MISP, ADGRL1, CCDC3, CDK14, GPD1L, FRMD3, PLAC8,
SSTR1, ARRDC4, CHCHD10, SORCS2, SLAIN1, HMGN5, CRIP2

Experiment: EGR3 KD HUMAN GSE52108 CREEDSID GENE 2233 UP
